# BRD-K69932463_AZD-8055_HS578T_3_h_0.04_um

Organism: Homo sapiens
Source: Harmonizome dataset LINCS L1000 CMAP Signatures of Differentially Expressed Genes for Small Molecules
Set type: small molecule perturbation
Association: gene-small molecule associations by differential expression of gene following small molecule perturbation
Measurement: gene expression by L1000 assay

Increased expression (35):
- 1060P11.3
- AMIGO2 (adhesion molecule with Ig like domain 2)
- BCL6 (BCL6 transcription repressor)
- BTG2 (BTG anti-proliferation factor 2)
- CBLB (Cbl proto-oncogene B)
- CCN2 (cellular communication network factor 2)
- CCN5 (cellular communication network factor 5)
- CCNG2 (cyclin G2)
- CEBPA (CCAAT enhancer binding protein alpha)
- CST3 (cystatin C)
- DCN (decorin)
- DUSP6 (dual specificity phosphatase 6)
- ELOVL5 (ELOVL fatty acid elongase 5)
- FOSB (FosB proto-oncogene, AP-1 transcription factor subunit)
- FZD7 (frizzled class receptor 7)
- GPER1 (G protein-coupled estrogen receptor 1)
- HES1 (hes family bHLH transcription factor 1)
- ID4 (inhibitor of DNA binding 4)
- JCHAIN (joining chain of multimeric IgA and IgM)
- KRT14 (keratin 14)
- KRT17 (keratin 17)
- LBH (LBH regulator of Wnt signaling pathway)
- LTF (lactotransferrin)
- MAMLD1 (mastermind like domain containing 1)
- MYO6 (myosin VI)
- NFIB (nuclear factor I B)
- PTN (pleiotrophin)
- RGS13 (regulator of G protein signaling 13)
- SFRP4 (secreted frizzled related protein 4)
- SLC19A2 (solute carrier family 19 member 2)
- SOX4 (SRY-box transcription factor 4)
- SRPX (sushi repeat containing protein X-linked)
- STAP1 (signal transducing adaptor family member 1)
- STK17A (serine/threonine kinase 17a)
- VLDLR (very low density lipoprotein receptor)

Decreased expression (33):
H1-2 GSTA1 PDZK1IP1 PRPF4 HILPDA DDIT4 PRKCB CALB1 SYT1 HSPA1A RAPGEF5 CHAC1 CALML4 IGFBP2 MAPKAPK5 MT1F FRZB FXYD2 S100A8 FGFR2 ARPP19 PIK3C2B MAT2A ALDOB DDC
STMN2 CDC25A CD9 RNASE1 HSPA2 RRS1 PEX11A CD74
